Organism: Homo sapiens
Source: Harmonizome dataset LINCS L1000 CMAP Chemical Perturbation Consensus Signatures
Set type: small molecule perturbation
Association: gene-small molecule associations by differential expression of gene following small molecule perturbation
Measurement: gene expression by L1000 assay

Increased expression (276):
PAN2, CASP7, ABHD6, HAAO, CHN2, DOCK10, ST8SIA5, PEX26, RNF121, SLC25A20, AHDC1, PLA2G7, CLDN8, EXOSC4, CREB1, COG4, FLVCR2, GNA11, CSAD, SUV39H1, RHOBTB3, GFOD1, RHOA, KIR2DS4, SIGLEC7,
PPIP5K2, BEAN1, GCGR, CFAP46, CAB39, CNOT2, GALR1, TRNAU1AP, NSUN6, CHRNB2, NOP56, FSCN1, EAPP, RBM3, CALCA, ATP10D, NFATC4, NMRK1, ADARB2, PRKCH, RPL19, PMFBP1, SHB, PHLDA1, ETNPPL,
XPOT, FKBP1A, TPK1, ENO1, TMEM168, CARM1, KRR1, DIRAS3, ANPEP, EPHB2, ENTREP2, UBXN4, MED1, SIRAL2, PPP1R3C, LSM5, EBLN2, MT2A, DOK3, SDC4, CCL24, MROH7, MYCL, PLAU, EXPH5,
PHF10, PRRX2, TOE1, IPO13, MCTP1, SPIN2A, FAM20B, SNX29P2, COPZ2, CST6, BCL2L10, ZHX3, ZP2, PPT1, GALNT6, POLR1C, RAB6B, GADD45G, PSMD4, RFC2, PITPNC1, GPR22, TNFRSF9, NAP1L1, DIPK1A,
RAN, MYBL1, ELF2, CGREF1, SMARCC2, CWC25, EIF1AX, DAP, PON3, CCT6B, MGP, PMP22, PMAIP1, DRAP1, RPL13P5, PRND, RARRES1, POPDC3, GNB1L, ACP5, CBR4, CIAO3, STAT5B, CPA3, SLC12A8,
PLEKHF1, CERS6, PTCD2, HPRT1, GDI2, HOXC4, ATG101, GPR39, SLC2A10, CTIF, CYCS, CAV2, LALBA, INPP4B, HMGB2, TARBP1, LEMD3, WNT5A, IL18R1, SLC31A2, FOLH1B, ARPC2, GSE1, NR1I3, NUDT6,
IL6ST, SH3PXD2A, COL8A2, IFNAR2, KCND1, CYP3A43, NFKBIB, ATG16L1, NOAZFP, TM7SF3, TKFC, ARHGAP22, PDIA5, HSD11B2, ARF6, MBL1P, SMCO4, GPR68, DGKQ, LONP2, CDK19, GATB, RASA2, PPFIBP1, RASL10A,
OSBPL1A, PAPSS2, GSDMB, PCGF3, GCKR, DNM1, CLCNKB, KLHL2, GTPBP8, CD96, ACVR1B, CCL17, IMPACT, LPIN1, SNRPA1, SLC16A7, TBC1D15, REXO5, NPTX1, TPCN1, SLC66A3, ROGDI, MAL, PDK1, KHSRP,
ATP11B, GRAMD4, UBE2I, PDSS2, PLEKHS1, POLR2D, TSPAN5, IFT27, MRPL16, RETREG1, NUCKS1, LMNA, MCAT, MRPL20, NEBL, COX6A2, IGFBP5, PRDM12, TPMT, CD4, FASLG, RAD54L2, MMP19, TSPAN12, COPZ1,
TRMT2A, ZBTB7A, DENND1B, TMEM87A, PTPRB, RBFOX1, EIF2B5, CYP2C19, UBXN1, SEPTIN2, HAUS4, ABTB2, SEC61G, CCT6A, UNKL, ARHGAP21, RMDN1, TPPP3, HPGDS, TUBA1B, RASAL1, S1PR1, MTERF4, ATP5MC2, CCT2,
SFXN1, DOCK1, MON2, WDR74, KIAA0319, YIPF2, COBL, TMC5, AKAP9, SERTAD2, SDC2, FKBP9, FAM107A, ERC2, IBTK, GRHPR, DUSP6, PLA2G6, DLST, TYW2, RAP1B, HNRNPA0, FGGY, ZNF3, B3GALT5,
C1orf54

Decreased expression (365):
TERT, TBP, PHF11, C5orf22, IL24, LGALS3BP, TBXA2R, CARS2, MROH9, SLC5A7, OAS2, LPAR3, COL4A6, SOX2, SYNM, ATP12A, GP6, OASL, MYCN, CXCL11, RCBTB1, PHKG2, ADIPOQ, PRDM5, PLA2G10,
NUP155, HEXA, COL4A5, STAMBPL1, IFIT3, NTS, OR7A10, DNA2, SEM1, RSAD2, ADH5, RPS11, STOM, ADAMTS20, THTPA, CSHL1, GNRHR, TRIM37, CKAP2, MAS1, TNFSF8, SORBS1, MX2, IFNA16, DLGAP2,
COLEC10, MICU2, BACE2, BRINP2, AKAP7, CRH, ZNF442, AGMAT, TBX4, ARID3A, TBCE, PTH, ZNF813, COL4A2, IFNA10, CD5, IL36G, NOS2, ATP8B3, MRPS16, PHC1, AOC3, SCN4A, DAZL, PEX19,
ZSCAN5A, MYD88, CABP5, TLR4, ABCA1, RAVER2, NINL, CSNK2B, AKAP8L, CDC16, SPATA31F2P, ZNF286A, SP4, TLR8, IRS2, ALK, PARN, ADAM5, ZIC3, UGGT1, STAT3, ZNF157, ADCYAP1R1, ANAPC13, GPR52,
STAT1, DPP3, CEP41, RABGAP1, ZNF391, NUDT13, ANXA11, ZNF695, HAND2, NPAS3, KPNA3, BLK, MACROH2A2, CAMKMT, MTMR7, PPP1R13B, BEX4, MYH10, FRK, KSR1, ISG20, DZIP1, NPY5R, RBPMS, NAA16,
CD320, TCL6, ANKRD34C, PRDM1, RPL39, PCID2, HMGCS1, ENGASE, SMIM14, FAM222B, CA5B, MUC5AC, B3GALT4, PARP11, SCUBE2, RPL38, POLR1F, BTC, BAHCC1, RABL6, CCDC144A, MX1, MPPE1, CUTA, LIN28A,
MYH4, PARK7, THSD7A, NOTCH1, ASB4, UBE2G1, HGD, ADA, DPF3, CARTPT, GCM1, KCNA2, IFNA2, STX17, DLG5, KANK1, RASSF9, GHITM, KCNMB1, GPR37L1, HTR1E, ACO1, GPR37, TRHR, IKZF3,
GPATCH3, EXOC6B, FGB, OAS1, LINC00474, ITIH5, ICE1, ENTPD7, CETN1, RPS2, ARID3B, KXD1, FAM30A, NUDT15, PLXNA2, LRIG1, RACK1, GJC1, APAF1, C3, LHX3, SLC2A11, CYBB, TSPAN32, CTSS,
AKT1, USP7, TMC7, PCCA, FCN1, ZNF208, RALGPS2, XPO6, HERC6, APOBEC3A, TLK2, OR2B2, FRAS1, GALNT2, OPN1SW, ANKRD10, ALOXE3, DNM1L, FNDC3A, VPREB3, EML2, KCMF1, SECTM1, GPR19, GRIA2,
MTCL1, CTNNA2, CHRM2, CCL8, TLE4, PCBP3, ARHGAP44, SKP2, NIT2, CEP170B, MEIS1, IL1A, SCUBE3, ELAVL2, SQOR, TLR7, STMN3, TESC, ZNF702P, DDOST, KCNA5, LINC00939, IFIT1, PIP5K1A, PDIA6,
RPL22, PLIN1, RPL31, CSH1, COQ8A, CDIPT, NLRX1, OR2F2, ARHGEF11, OSBPL10, LUZP2, LAMP1, SEMA4G, GOLGA6A, RPS5, SPG21, EXOC3, HPSE2, ADAMTS6, ADPGK, UBE2Q1, SOX17, ITGB3, TCN2, SLC16A1,
KCNA4, USP19, PLCXD1, TTYH1, MAML1, STRN, SAT1, DNASE2, CCL7, MTNR1A, MANSC1, GP5, FGF23, MNDA, FBLN2, DGCR11, CSK, UNC5C, MYO16, OAS3, HAND2-AS1, TLX2, ADSS2, ZNF280A, ARID5B,
PLTP, MAP2K4, CEP72, HS1BP3, DOLPP1, ADGRV1, WDR77, TMEM267, ELOVL2, SPAG1, KIF21B, DPPA4, EHMT2, CD14, LEP, CCR8, AMPD3, RAB3B, RAP2B, AP1G2, EIF2B4, VPS45, RRH, IMPG1, ZNF669,
PIGT, WFDC8, DHTKD1, GPR85, FPR2, DNMT3A, UPK1A, PCCB, OR1F1, ISYNA1, ZNF532, GPR25, HSPA12A, STK24, WAS, RALGAPB, ZNF675, SPAG6, GNAO1, GYG2, VWA8, ZNF592, SLC22A6, LARGE1, LIG1,
AP4E1, PUF60, RPL6, NPEPL1, DYRK1A, BRAF, ELOVL5, NCAPD3, ART3, KRT34, CDY1, CASQ2, MMP8, KMT2B, CLBA1

Gene set: delavirdine
